Organism: Homo sapiens
Source: Enrichr library LINCS L1000 Chem Pert
Set type: genes differentially expressed after treatment with a drug or compound
Resource: https://clue.io/

Up-regulated or higher (108):
CDC45 KCNQ2 FDFT1 ATP6V1C1 ARHGAP19 ATXN10 ADAMTS7 ABI2 GPR107 CLDN7 CHRNB1 EIF4E HNRNPH3 ABCA4 ALDH18A1 COPZ2 PKP3 EPB41L3 NOS3 ADSL TLR5 ASAP2 LMO4 CPS1 DDX10
RRP12 ILK ARHGEF3 ARID1A CERS4 ATP11A CD44 OGFRL1 HNF4G ADCY2 CYTH1 GMCL1 SYK GTF2H2B CASP6 AGO2 CLDN15 NOTCH1 COL1A1 EN1 HDAC6 HTR5A LAMB4 FAM149B1 DPYD
OPRM1 ABCA5 DHRS7 B4GALT4 EHD1 CD80 AP2S1 EMC7 AQP1 BCR PEX1 ATP6V0E1 DBH ATP1A1 RAD51C ANP32A BICD2 LIN7A DDX28 CA4 UBQLN2 RAC2 ARPC4 NPTN LOXL3
ASIC2 NALF2 XBP1 ATP6V1F TMT1A TMCO1 ARIH1 ATP2C1 BCKDK BMP10 VAV3 SLC26A1 CBX3 ULK2 UBE2C IGF2BP2 ARID5B PHKB NTRK2 ARHGAP35 PPIL2 TRAPPC3 DCAF11 ITCH BARX1
APOO KIF1C BCL10 ATP5F1D HLF KCND3 ATF1 CEP72

Down-regulated or lower (65):
- LOC440434
- ELK1 (ETS transcription factor ELK1)
- CAPZA1 (capping actin protein of muscle Z-line subunit alpha 1)
- RERGL (RERG like)
- STK39 (serine/threonine kinase 39)
- ACTL8 (actin like 8)
- COPB2 (coat protein complex I subunit beta 2)
- AKAP7 (A-kinase anchoring protein 7)
- EIF2B3 (eukaryotic translation initiation factor 2B subunit gamma)
- ZSCAN12 (zinc finger and SCAN domain containing 12)
- PXN (paxillin)
- GFPT1 (glutamine--fructose-6-phosphate transaminase 1)
- CEP135 (centrosomal protein 135)
- GNB3 (G protein subunit beta 3)
- FH (fumarate hydratase)
- BRCA2 (BRCA2 DNA repair associated)
- BAD (BCL2 associated agonist of cell death)
- CHIC2 (cysteine rich hydrophobic domain 2)
- ACO2 (aconitase 2)
- KDSR (3-ketodihydrosphingosine reductase)
- APOC4 (apolipoprotein C4)
- HBB (hemoglobin subunit beta)
- ATP2A3 (ATPase sarcoplasmic/endoplasmic reticulum Ca2+ transporting 3)
- SLITRK2 (SLIT and NTRK like family member 2)
- BBS4 (Bardet-Biedl syndrome 4)
- STAT5B (signal transducer and activator of transcription 5B)
- ZNHIT3 (zinc finger HIT-type containing 3)
- TMEM230 (transmembrane protein 230)
- IFNA2 (interferon alpha 2)
- VIPAS39 (VPS33B interacting protein, apical-basolateral polarity regulator, spe-39 homolog)
- BCLAF1 (BCL2 associated transcription factor 1)
- CRYBB1 (crystallin beta B1)
- FEZ2 (fasciculation and elongation protein zeta 2)
- LYRM1 (LYR motif containing 1)
- ADGRB3 (adhesion G protein-coupled receptor B3)
- GZMK (granzyme K)
- CD53 (CD53 molecule)
- HLA-DRA (major histocompatibility complex, class II, DR alpha)
- IDH3G (isocitrate dehydrogenase (NAD(+)) 3 non-catalytic subunit gamma)
- BNC2 (basonuclin zinc finger protein 2)
- EVA1B (eva-1 homolog B)
- ATP6V1D (ATPase H+ transporting V1 subunit D)
- ALDH6A1 (aldehyde dehydrogenase 6 family member A1)
- IL1B (interleukin 1 beta)
- ARHGAP33 (Rho GTPase activating protein 33)
- TMED10 (transmembrane p24 trafficking protein 10)
- NPY6RP (neuropeptide Y receptor Y6, pseudogene)
- AP4S1 (adaptor related protein complex 4 subunit sigma 1)
- BTBD7 (BTB domain containing 7)
- ZZEF1 (zinc finger ZZ-type and EF-hand domain containing 1)
- EIF5A (eukaryotic translation initiation factor 5A)
- TGFBR2 (transforming growth factor beta receptor 2)
- CASP10 (caspase 10)
- APMAP (adipocyte plasma membrane associated protein)
- DRD1 (dopamine receptor D1)
- CLEC7A (C-type lectin domain containing 7A)
- AMD1 (adenosylmethionine decarboxylase 1)
- CDC14B (cell division cycle 14B)
- RAB27A (RAB27A, member RAS oncogene family)
- COX5A (cytochrome c oxidase subunit 5A)
- FOS (Fos proto-oncogene, AP-1 transcription factor subunit)
- ZNF787 (zinc finger protein 787)
- CSNK1G1 (casein kinase 1 gamma 1)
- OXCT1 (3-oxoacid CoA-transferase 1)
- AP3S2 (adaptor related protein complex 3 subunit sigma 2)

Gene set: CPC006 SNU1040 6H-BRD-K04853698-10.0
